Yohimbine
Homo sapiens, Enrichr library LINCS L1000 Chem Pert Consensus Sigs

Set type: genes differentially expressed after treatment with a drug or compound
Resource: https://maayanlab.cloud/sigcom-lincs/#/Download

Up-regulated or higher (244):
FCGBP, PRR5L, CDC42, ICAM2, SAMSN1, PYCARD, CRABP2, KLF6, EFCAB11, LYPLA1, FST, BTG3, HPRT1, CETN2, SCGB2A2, HINT1, CDC42EP3, CHEK1, CCND2, SRGN, MAL, FAR2, FKBP3, RSL24D1, NUDT9,
TMEM47, POLE2, CEP57, CD69, PLP1, CDCA4, WIF1, SPINK5, NMI, GCG, GAS1, TRAPPC3, RAPGEF5, ARHGAP15, ENC1, COMMD10, MRPL13, RBP1, S100A2, CXCL6, SUMO3, CTSW, CA2, EVI2A, THYN1,
ARG1, PJA2, GPM6B, SKP1, SQOR, PIGP, LGALS1, PADI2, ALDH1A2, SNCAIP, MED28, PRKACB, REEP5, PLGRKT, HOPX, BCL2A1, MPO, GYPC, CBR3, CD200, GGH, COMMD8, MMP12, COPS4, GUCA2A,
ICAM3, DAXX, MAP2K6, PEG3, S100A9, MS4A12, PEX2, NDN, CD53, DNASE1L3, PLEK, TYRP1, IFITM1, CLCA1, CLEC11A, MMP10, CD52, PCTP, CHMP6, HPGD, KHDRBS3, CYB5A, RPL26L1, RGS4, HEY1,
PARM1, DOK5, MRPL15, LSM5, AK4, SNAI2, DHRS9, TDP1, CASP1, SCGB2A1, ADH5, KIF20A, ITGB3BP, CNN3, CDC42SE1, RPF1, CASP4, KRT5, UXT, CA4, CD300A, ADSL, ANXA6, GATM, DEFB1,
PTGER2, DCXR, PAK1, RARRES1, KRT10, LXN, TPGS2, UBE2E1, CD48, ACAT2, GSTO1, GJA1, SIRT5, FAIM, DDX3Y, RCN2, SLC2A10, SLC25A46, RPS5, CLNS1A, RHOC, ZNF277, NREP, FRZB, RGCC,
DMAC2L, TXNL1, GPA33, DHRS3, RPP40, TCF21, DCUN1D4, EIF1AY, WIPF1, FXYD5, RPA3, LAPTM5, LY86, STEAP1, PRPF4, S100A7, KRT13, CLDN8, ARHGDIA, FABP7, PPP2R3C, YRDC, FABP1, ALCAM, SDHD,
TEX30, LTF, SELL, MPC1, MRPS33, CXCL8, GUCY1B1, JCHAIN, ADIRF, GMFG, SCGB1D2, PDE4B, C1QBP, HPF1, MPHOSPH6, DLD, FXYD6, PTTG1, NES, ID3, PSMD10, MMD, TYR, PUF60, FEZ1,
MMP9, RNF167, MRPL39, CLCA4, CGRRF1, OLFM4, JMJD6, ZG16, TCEAL1, LEFTY1, KRT19, LPAR1, STK10, FTO, SLC26A3, IMPA1, CEACAM7, PI3, MAT2B, RPS4Y1, TMEM45A, ARHGDIB, CALML3, LAMP5, UGT2B17,
AP1S2, MDK, PHACTR1, MRPL22, CTSG, NAT1, EREG, TNC, ZNF32, SORBS3, SLC4A4, GNG5, PXMP2, APOBEC3B, CD99, RGS1, LPXN, PCLAF, ANKRD49

Down-regulated or lower (243):
AKR7A2 AKR7A3 MET CTSA ACADVL SMC1A TXNIP NADK ASNS ZNF512B PYGL NKTR CXCL9 CXCL13 HAUS2 GLG1 GOLGA8A AKR1C2 TES IKZF1 HSPA1A DST DCLK1 FABP4 HECA
CHST2 LPCAT1 SULT1A1 EPHX1 DLX2 GOLGB1 NPIPA1 CD72 SQLE UBA1 PILRB LPIN2 ESR1 COLEC12 KMT5B WDR6 SDC4 CLU FBP1 SLC39A14 MCOLN1 PSAP SUSD5 BASP1 FGFR1
NISCH PEG10 POR LAMP1 PYGB NBPF10 PLAAT3 ST18 SLC3A2 KCNK3 DOCK9 CDIPT PCDH9 NOTCH2NLA LAMA5 SLC24A3 ZC3H11A CRISPLD2 RERE SETD5 CTSB CD151 TGFA BTG2 FUCA1
NNMT FMO2 PFKM ITPR3 SQSTM1 PCMTD2 SFRP4 HMOX1 SCD SLC30A1 SIRT3 SLC20A1 BMP2 MAFB MYOF KRT18 SIDT2 MSLN ITGB1 FBLN1 MTCL1 MYO10 ACO1 HOOK2 SLC4A2
SFRP1 CDKN1A PIM1 ZNF83 FADS3 ACSL1 SNRNP70 CD46 TGFBI MTMR3 OSBPL10 CCNL2 S100A11 SULT1C2 DNAJA3 AKT1 BAG3 ENAH ATP9A MICALL2 PDGFC ATG101 EDRF1 PIM2 MBOAT7
CYP1B1 CST3 SEMA4D RBM6 EIF4G3 DDAH1 TSPAN13 P4HTM PRSS8 COPB2 ABCC1 IDH1 PHKA1 RBPMS NAV2 TEX10 EGR1 MAN2A1 F5 ADCY1 TRIO MVP MAOB CDK5RAP3 RABEP2
SPOCK1 CIDEC TUFT1 PDXDC1 QPCT LTBP3 HSPA6 TBC1D8 HSPB8 FLNB TPD52L1 PPBP FBXW12 HMGCS1 KIF5B ZSWIM8 SLIT2 EPB41L3 FN1 BCR TIMP1 ANKRD10 RANBP2 GTF3C1 GUSB
CALCB TM7SF2 ADIPOQ EIF3A XYLT1 RRBP1 DMPK TM9SF3 IL32 ZNF160 TRIB3 FOXO1 CD55 PGGHG USP47 AMIGO2 PRKCZ ESF1 ESYT1 SLC7A1 IGF2R TACC2 APLP2 BTBD3 LARP4
AKR1C3 EIF3B SERPINA5 ATP6V0E2 ARG2 AIM2 REV3L ID1 ALDH18A1 TJP2 TBC1D4 MAPKAPK2 ANGPTL4 KANK1 GSN EML3 STK39 AKR1C1 ZNF638 HIP1R TFF2 SEMA3C PLXNB2 CHMP4A PHACTR2
STC2 PNISR UBR4 CLCN7 KHDC4 EPS8L2 CCNL1 LAP3 NOTCH2 ABCC3 PNN SERPINA1 TPD52L2 HLA-B PF4 PPL ABLIM1 RBCK1
